Set: BRD-K65291993
Species: Homo sapiens
Database: Harmonizome dataset LINCS L1000 CMAP Chemical Perturbation Consensus Signatures
Set type: small molecule perturbation
Association: gene-small molecule associations by differential expression of gene following small molecule perturbation
Measurement: gene expression by L1000 assay

Increased expression (200):
FARP2, TAX1BP1, HSP90B2P, SFT2D2, PRR36, KHSRP, WDR26, ITGB5, ATP6AP2, LRRFIP1, ACAP2, SUN1, ARHGAP33, GARS1, CHODL, ZSWIM8, CDH13, TFRC, SLC38A1, RMND5A, SS18L1, MIA3, KCTD13, STK25, ZNF654,
NPTX2, SPAG1, NOL4, ERBB3, C2CD2L, TSPYL2, VPS4B, ZNF281, OSBPL8, SREBF2, NRBF2, EGR3, PASK, OS9, IFRD1, ERGIC2, EIF4A2, NAPA, TMEM39A, ETFDH, HACD2, PTPRR, C14orf132, SCAMP5, ENDOU,
NDUFA5, KCND2, CSGALNACT2, DGS2, ADAP1, SEC24C, SERINC1, RNF11, PGRMC2, KLK10, GDF15, MEF2D, SGSM3, ATP6V0C, CDC34, SNRK, DMPK, TTC17, RCOR1, MMUT, PI4KA, KLF10, MNT, FLRT1, BLZF1,
ACRV1, KDM5C, PLAAT1, UBE2O, SERPINB7, ARPC2, HOOK1, ZXDC, CDIPT, HPCAL4, ZNF432, LGR4, BSN, RNF13, E2F1, SND1, FEM1B, MYD88, UBE3A, TMEM168, SEC24D, MRTFA, PRG4, GAPDHS, SLC6A2,
ZBTB11, ZFAND6, FBXW7, B4GALT4, HECA, GPR17, VCPKMT, HMGCR, HDLBP, HAGH, MCM2, CHAC1, USP33, HPSE, FUS, C6orf62, ATP2B1, SLC38A2, MYO6, ULK1, DUSP8, DUSP26, MAST2, SNED1, NUMB,
TNNI3, GCH1, SIN3B, WARS1, GUCA1A, DKFZP586I1420, RPS6KA2, KLK5, ZNF507, PCMTD2, FAM53C, MARF1, NDEL1, ZER1, MIR22HG, CDK11A, IL1A, CD46, ST13, KDM3A, MINK1, ITGB1BP2, MC4R, SYT13, MBNL1,
TERF2IP, MON1B, PIM1, ACO2, ZFAND5, RAB17, GCC1, RSRP1, GLS2, USP1, H2BC21, MAP1S, KLHL20, GOLGA8H, PMM1, YY1AP1, PHLDA2, EGR4, BCL10, CSRNP2, INHBE, JMJD1C, N4BP1, DDIT4, HSPA13,
YTHDF2, SLC35A1, CTH, DMWD, NXF1, ATG9A, SYNE2, SLC7A5, KIF17, UBN1, MAP1LC3B, ULBP2, CLCC1, CT55, ETS2, KDM7A, ATG4B, YTHDF3, RAB7A, TAOK3, TGM3, RUNDC3A, PLK3, ACSL3, GABARAPL1

Decreased expression (211):
DLGAP5, STXBP2, PDLIM1, PAAF1, MSMB, ASB13, HEY1, ETV3, NME4, HHAT, ESPN, DCAKD, ALG8, SIX3, SUGCT, CYBA, RARB, SLC27A2, HDAC6, TRIM13, CEP295, ZFHX4, SIX1, C8orf33, LSM12,
LDAF1, RABEPK, CYP27A1, SACS, FGF17, ADAMTSL2, TSKU, SLC52A1, PTPRCAP, MDM4, ARHGAP15, CPA3, KRT6B, DHRS12, ENDOD1, NABP2, TNK1, GMPR2, RBBP9, KRT5, ZNF385D, GEMIN6, C12orf43, FMO3, FMO4,
ABHD14A, KCNIP2, CDC14B, PCBP4, EMP3, CYTL1, DCAF10, TBL1Y, STEAP4, GSR, PUS7L, ATF7, PHC3, SSTR5, EFEMP2, FXN, ZNF91, NIPSNAP1, ANGPTL7, CWF19L1, DUSP3, ATP7B, NEUROG1, SORD, KRT6A,
EIF2S3, METTL8, LSM2, RNLS, GPALPP1, PDE6G, OSGEPL1, GEMIN7, TGIF2, FARSA, PLAAT2, NUBP1, RAB8A, CDKN2AIP, C3orf18, CORO2B, HBB, C1RL, BUB1, SLC28A1, PLIN2, C5AR2, FADD, WFDC2, NTF3,
TFEB, KCTD14, TM9SF4, DIXDC1, ST6GALNAC2, WSCD1, SPEF1, ITGA2, DAB1, LY6G5C, NTN3, AQP6, FLT3LG, TARS2, NACC2, CXCL14, ALDH1B1, WFDC8, GRTP1, MUC4, NAALADL1, KCNJ12, NISCH, ZMYM3, HLA-DRA,
TRPC3, PIGR, GPER1, JAM3, OPA3, MYL9, PRDX2, PNO1, USP14, THNSL2, GFRA1, SIRT5, CHRNB1, TBC1D2, TUBGCP4, USP49, FZD2, KPNA3, TNIK, SLC44A4, UBE2D4, OSM, CD177, SYDE1, FOXC2,
CDCA3, PHAF1, TIMM50, HPN, SPN, APAF1, P3H3, ADRA2C, PECR, MSANTD2, TTPAL, ANO2, LEP, CENPX, UNKL, TENM4, HYDIN, CCND2, STOML2, A4GALT, PTCD2, TLX1, TMEM209, COG7, SCN5A,
DOCK2, IRF9, C11orf16, SUPT20H, AFF3, TP53, SNRNP40, SLC25A15, ERN2, LAIR2, IKZF4, CYP2W1, CYREN, DDX31, LRRC61, KCNJ15, PDE6B, ENSA, CHD1L, OR7C1, TLCD3A, CASP2, TBC1D16, KANK3, SLF2,
MTMR2, SPRR1B, RMND1, HOXA6, RAB3IL1, C2CD2, RAD51D, GPX1, MGAT5, POSTN, MRGBP
